Set: CRCGN015_MCF10A_48H:P04
Species: Homo sapiens
Database: Harmonizome dataset Carcinogenome Chemical Perturbation Carcinogenicity Signatures
Description: doxorubicin 98.01 um perturbation at 48 h in MCF10A (Carcinogenome)
Set type: small molecule perturbation
Association: gene-small molecule perturbation associations by differential expression of gene following small molecule perturbation
Measurement: gene expression by L1000 assay

Increased expression (1000):
WIF1, SERPINA10, SHC3, GPR162, PROZ, DNAH9, HOXC5, TMEM143, PNMA3, CA5A, SLC6A11, CFAP69, SLC18A3, SV2A, KIF25, BZW2, FSHB, MAT1A, TFPT, DNAH6, LRRTM2, NPAS1, NCR2, POMC, CTNNBL1,
RNF43, NKX2-5, DNAH7, DGKI, PTPN7, PTGIR, PLEKHA8, WRNIP1, VWA7, ZNF816, DRD2, MORN1, HAND2, NKX2-8, SNTG1, WASF3, TFAP4, SEMA6B, PCDHGA10, MTSS2, GNL1, BEX2, SPINT4, CT55, SLC16A8,
SORBS1, EFCAB6, OPRD1, PRH1-TAS2R14, ACVR2B, NTHL1, NYX, TRMT61A, ASIC4, FKBP6, NCAPH2, SAMD14, ST3GAL2, HOXA3, CELA2B, RNASE6, SLC43A1, MATN4, DRD5, EDA2R, KCNQ4, VPS33A, ONECUT1, PRDM8, TLX1,
ZC2HC1C, CCDC134, HMX1, CD1E, DGKG, KRT83, PTPRN, BRS3, CNIH3, DPF1, DNAJC17, SLC5A6, KIR3DL3, ODAD2, PLA2G15, ANKRD44, MNX1, MASP2, P3H3, PITX3, PAX1, CEL, SALL1, CACNA1B, OR7E24,
CYP2W1, LY6G6F-LY6G6D, DENND4A, SLC6A1, CCDC181, DRC3, CPLANE2, KCNK10, HCN2, ITGB3, HOXC4, RCL1, ANKRD37, CNTFR, ATG16L1, GHRHR, PIK3R5, KIR2DS2, TUT1, STON1-GTF2A1L, PRR3, ITGA2B, COLEC10, GIT1, TUBA8,
PHOX2A, ADCYAP1R1, PCDHB13, CLDN14, MMP26, SLC4A8, OR1E2, CHRNB2, ZNF629, UNC5C, ETV3, LECT2, ASGR2, SARM1, SMIM41, HYDIN, NTN3, C8A, GEMIN7, INKA2, TBX6, GPR176, NXF3, SERPINF2, ZNF205,
SORCS3, FAM110A, REM1, CLCN1, HILPDA, ADGRB1, TLL2, CENPO, GJA8, SLC9A3, NFKBIL1, PICK1, CHRND, AGAP2, IFT54, KLK14, PKDREJ, LHB, SLIT3, RAPGEF1, SDC2, GRIA4, MAGEL2, PSKH1, CIITA,
FOXA2, HOXA2, SERPIND1, MPIG6B, SOX5, ADM2, SDK2, CACNG2, ARMC7, TRPV6, RUBCNL, NRXN3, ST8SIA5, SLC18A1, MOGAT3, HROB, EMC10, FGF23, ADH1A, VCY1B, ARR3, PSPN, ART4, TSGA10, CCL16,
BAIAP3, FCER1A, GALR1, HAO1, POM121L2, STARD8, MAPK8IP1, CCNJL, CD300C, LOC124907012, GPR132, MBL2, PCDHA3, ADAM30, NCR1, ZSCAN2, ANKRD34C, DIPK2B, KCNH4, RRH, HCN4, PLCH1, CDK3, CDT1, HS3ST3B1,
PCDHB6, UGT2B10, GSTT4, B9D1, AIPL1, B4GALNT1, F9, GJC2, GBX1, EXOSC4, ADH6, PILRA, CCDC28B, CACNA1G, SALL2, JHY, SIGLEC9, SEMA7A, CLEC5A, EPB41L5, KCNF1, AMN, AMELY, TMEM121, KIAA1614,
CFHR3, HOXD13, SLC17A2, MYO19, ARHGAP22, PRKCE, CEND1, AMBP, PNKP, LRRC49, PCDHB8, RPUSD2, FBXO31, VSX1, HSD17B3, MSANTD2, GIPR, CLEC10A, GTF2IRD2B, GHRH, PCDHGA11, ABCG4, CHRNA6, FABP6, PLGLB2,
PHAF1, GRTP1, FEV, SLC24A4, NRXN2, ITIH1, MEFV, SLC5A7, CHRNA2, IHH, TFDP2, REEP2, SOX3, PDE1B, OSGIN1, CUX2, PCOLCE2, FCER1G, PON1, LBP, NLRP3, DNAAF3, CCDC169-SOHLH2, TRO, SPATA6L,
SLC5A4, ACSM5, S1PR2, TRIM11, APOBR, SIGLEC6, TMOD2, TSHB, LZTS3, AGBL2, GABRB3, SRC, CLDN9, B3GAT1, MYRIP, FAM124B, ZNF710, CD1B, CHRNE, ASGR1, GAP43, TLX2, HLX, PTGDR2, NHERF4,
CYP2A13, PFKFB1, KCNC4, GNB3, PTP4A3, ZPBP, CLXN, PMFBP1, EFNB3, NPY4R2, CASR, GPR85, AKR1C4, SH2B3, LRRC32, PCOLCE, BRF1, NAP1L3, CRYBB1, GAGE1, LSAMP, SERPINA6, GRAP2, CADM1, ACAN,
MTMR10, KCNIP1, PLCH2, BMP10, STIMATE, CRYBB3, CCDC40, RPIA, ADAMTS7, TRIM24, CDH20, LAP3, CRYGD, GSTM2, FGR, HLA-DOA, MGAM2, MPPED1, IFNW1, LGI2, KCNA10, BMP8A, OR1G1, IL25, RSPH14,
TRPM2, NR6A1, HOXA6, ABCB11, CLBA1, ATP8B2, TENM1, OR7C1, SPHK2, CCDC177, MYO1F, ZNF446, LILRA6, PCDHGA9, IFFO1, TAAR2, KIR2DS4, RFX1, PHF13, GNG3, TUBB2B, RFX2, C5AR1, CYP2E1, PDE1C,
CTXND1, KIR3DL1, SLC6A2, SPANXA1, HOXD11, TULP1, CCDC9, PDZD7, FAM169A, IRF5, STMN3, DCC, TP73, GRM5, TRIM49B, WDR62, RBP3, GNAT1, SSTR1, CNGA1, CCT8L2, CCDC33, NPPA, UCP1, VRTN,
TSNAXIP1, SMOX, OGFOD2, DCAKD, RNF25, GDAP1, GPR25, GTPBP10, VENTX, RGL4, HPR, PPAN-P2RY11, IQSEC2, GP6, KCNQ2, MS4A2, RBPJL, S1PR5, TTLL1, KIF18B, ABL1, PRSS23, CACNA1F, SLC1A6, PDGFRA,
UBTD1, PRKCG, MYBPC3, ARC, TMEM156, GPR63, RAX, MYCT1, GFPT2, ZNF175, ZNF253, NKX2-1, PDE6A, CHIA, DHODH, IQSEC3, KCNQ3, RNASE12, PAX3, RPL39L, ICAM5, CABP2, GABRG3, CPNE2, SSX3,
HTR6, PCDHGA8, C3AR1, AMHR2, KLHL1, FAM131B, PPEF2, KIR3DL2, LMX1B, CD33, KIAA1549L, USP19, HAP1, CYP3A7-CYP3A51P, MLLT1, C5, KLHL3, SCN9A, H4C7, ZNF287, MRM1, DNAAF8, PRDM11, TMEM8B, GRID2,
TRPV5, IRS4, KCNH1, EVX1, PRDM13, RARA, TLE6, PRLH, PON3, CNNM1, BAAT, ZNF444, LHX3, SLC15A3, RAB40C, UGT2A1, TRPM8, PROX1, SCG2, LPA, PCDHA10, LBX1, SERPINC1, SERPINA4, FRMD1,
APCS, CD101, CNTNAP3B, CCDC92, MAPK11, TPSAB1, TAS2R4, PLPPR4, FOXC2, NEUROG3, POLR2C, TBX4, BCL9, HEYL, GABRB2, EIF2B4, OTUD7B, FAM90A1, CAMK2B, SLC4A5, WSCD1, OR10J1, P2RX6, CELF3, BCL2L10,
CBARP, NLGN3, GFRA4, TAS2R10, ZFPM2, LILRB5, FLT4, GPR31, ASCL2, AVPR2, HS6ST1, PLG, FAM117A, IL1B, SCN4A, PCDHB12, GRM7, MYO15A, SERPINA7, ST8SIA3, RDH16, LZTS1, SLC1A7, SRCAP, PTPRS,
CEACAM4, KRT32, ABCA6, A4GALT, FOXD2, POU6F1, SLC2A4, CAPN9, RBM12B, CES3, ARID3B, DHRS2, ETV5, CAMKV, ZNF74, CRYBA4, KCNJ5, CYP4F12, FUT5, SPTBN5, MRGBP, NID1, ARHGAP9, RANBP3, OR3A2,
VASH1, GPR32, PTPRN2, SYNGR3, SCN3A, NALF1, ATP8B3, PAH, KCNAB3, BUB1B, NMBR, ADGRF1, SLC26A1, DAO, APBB1IP, PCYT1B, USP53, VN1R1, CBX2, FFAR3, DUSP28, DNAI2, HUNK, MOCS1, ZNF221,
RBMY1J, SYP, KIF26B, DNAI4, GRM2, CCRL2, PLIN2, LINC02210-CRHR1, CCNP, OVOL3, RFX3, COL11A2, IL9R, KCNE1, CCDC144A, PREX2, SPATA17, SLC9A5, CCL7, GLI2, MMP27, KRT35, HPX, E2F1, AANAT,
ASMT, CHST2, GFM1, ZNF606, SNX7, BTG4, SPTB, GUCA1B, RDH5, GH2, HRH3, PGK2, PLEKHO1, TAS2R7, FBXO22, KLK15, NOVA2, COL19A1, CFAP43, MYCN, DLGAP2, TMEM223, ZIM2, TRMT9B, AMOT,
GFI1B, CALY, SSUH2, SGPP2, PLEKHG5, DNASE1, DAGLA, SLC5A2, CRMP1, ZNF157, CABP5, BFSP1, HTR1E, PNLIPRP2, CPB2, RASA3, GOLGA6B, NEURL1, PROP1, IMPG2, CALHM2, LOC107987462, CRYGB, SLC25A17, CFAP45,
SLC38A4, SGF29, TCP10L, SCN8A, ZNG1A, EMC9, CHRNB4, MCF2L2, POU2F3, CAMK4, ELAVL4, IL1RAPL1, HPCAL4, HMGXB3, ZNF688, SPEF1, NR1I3, RAB36, GPR45, LUZP4, HHIPL2, NXPH4, OR11A1, IRGC, KRT33B,
CSH2, ROM1, CORO2B, RAB15, HTR5A, ALKBH4, SHBG, INSL5, MAGEB1, SHH, EFR3B, FSHR, KIAA0408, GCNT4, EPHA5, PTCD1, PEDS1, SOX2, ANKMY1, KRTAP2-3, PSME3IP1, KIFC1, DMRT1, NOX3, TAS2R8,
PRR7, HSF4, TAS2R13, GRK3, IL36A, FCN1, FCN2, RRP9, ANKS1B, DHX57, LIM2, CHRM2, CNTN5, ANGPTL3, PLEKHA4, ARHGAP44, PPP1R9A, FRMPD4, FCGR2B, CRYGC, CNPY3-GNMT, TAAR5, PARP11, TEX12, SYT12,
EMILIN1, TCF15, SAMSN1, DIO3, CCL15, APBB1, TIMM22, RAB40A, PRMT7, E2F2, FGF22, LSM14B, GRK1, CRX, SEMA5A, CD80, IL1RAPL2, CDO1, CHRNG, CNOT3, RSPH6A, APOF, GNRHR, LYZL6, GRIN2B,
HTR1A, INSM1, DENND2A, RFPL1, BBS9, ZNF835, TAB1, MPP2, AKAP5, GNGT1, B3GALT5, KCNA1, TREH, AMT, SEPTIN5, WNT3, OTOR, NOTCH4, P2RX2, WNT2B, ASCL3, EGF, ATG10, ZNF667, FUZ,
ANGPTL2, MED9, RAD52, CRYGA, SAGE1, GHSR, PTMS, SLC18A2, ZNF343, DNAH17, NANOS1, LOC102725023, BFSP2, CHD6, WNT6, INSL6, MADD, IFT56, MASP1, NECTIN1, CALCR, PTGER1, LDAH, SLITRK2, MYH15,
TBX10, CCDC71, ELL, CSRNP3, TWNK, RLBP1, CD1C, CHST4, OR7A5, SLC1A4, THY1, UGT2B4, KIAA0319, POU1F1, GPR173, IL24, HTR2C, ENTPD2, SIGLEC7, TAS2R3, LOC124906741, KIF5C, ZNF385D, DUSP9, PLPPR1,
TMEM177, ITIH4, AVPR1B, RDH8, FAM163A, ILF2, NTN1, SEPTIN4, ZNF787, GABRQ, OR7C2, REC8, HIVEP3, MAGEB3, CCN5, MCHR1, NOSIP, TAF6L, PIWIL2, TRPC4, CPLX3, CHRFAM7A, PKIA, DISC1, RGS9BP,
RIN3, ZNF174, HIGD1B, NTSR1, TPO, OR5I1, FGF14, CYSLTR2, TSPAN7, CLDN8, INSRR, ADD2, ANKRD1, FLRT1, TRIM46, MCTP1, CCR2, GPR3, BMP3, CPLX2, SIGLEC5, MEGF6, MC5R, B3GALT1, GPX5,
NEUROD1, NPHP1, PLSCR2, THBS3, CAB39L, ZNF219, EPX, PTN, MYL7, MUC3B, CSPG5, STEEP1, GFER, OR1D4, ABCA4, CHST8, ELAVL3, CPNE7, CCL2, UNC13A, GLP1R, F13B, AFF3, LRRC36, ORAI2,
GPX2, MTUS2, FGL1, NHLH1, NPBWR2, WDR46, ASIC2, HNF1A, ADRA1D, PFKFB4, OBP2A, DDO, GFAP, RIC3, THOC6, RPGRIP1L, PIK3CA, JCAD, GPR19, GPR183, CACNA1S, MROH9, FGF3, MEPE, SPACA1,
KDM8, NRXN1, GYS2, RADX, RASGRF1, RNF17, TNFAIP6, CASS4, APOBEC3F, ZNF507, AKAP12, SIX6, CNNM2, RGSL1, MAGEH1, CLDN11, AGK, PIPOX, TRIM3, NEU3, APMAP, GAL3ST4, PCDHB1, PARD6A, MAPK12

Decreased expression (1000):
RGS2, KRT14, HSPB1, ANXA3, PLK2, MSMO1, OAT, BAG3, KCNK1, LRP10, IARS2, SLC25A46, ZDHHC6, ZBTB35, CDPF1, KRT17, YME1L1, MPZL1, PCBD1, MYC, GFUS, KHDC4, UFM1, CDK7, SPRR1B,
CLOCK, SLC39A6, ELOVL6, TRAPPC3, PPIC, TMCO1, CD58, PIGG, DSG3, COL17A1, ORMDL2, AKT1, FGFBP1, MIS12, GTF2A2, TRAPPC8, LINC02762, ARPP19, IDI1, S100A2, DHRS7, MGST3, AVPI1, RBM6, MCUR1,
LAMB3, ST6GALNAC2, KRT6B, KRT6A, TMEM50A, TARBP1, KRT16, CLTB, ZMPSTE24, TUBB6, IMPA2, CASP7, MVP, SAR1B, ADI1, SLC19A2, SLC22A5, YAP1, SERINC1, ASCC3, VPS4B, SKIC2, VDAC1, HMG20B, HNRNPF,
JTB, MRPS2, EPRS1, SH3D19, PDCD6IP, SLC46A3, WAC, HSD17B7, RNF167, ATP6V0E1, IGFBP7, ACTN4, AKR7A2, ABI1, RNPEP, WASHC4, DSG2, CRK, TMEM267, SHOC2, TXNDC9, MACF1, DCAF6, RIOK3, BMAL1,
BICD2, YIPF5, ZBTB11, ALDH9A1, CLCA2, PSMD10, MICA, MRPS15, KLF5, AHNAK2, SPRR1A, LGR4, FSTL3, SYNGAP1, IL18, GGNBP2, NEK7, CREG1, ASAH1, PTGES, HEATR1, HSPA1A, DHTKD1, CXCL13, TMBIM4,
STOM, TOR1AIP1, DSC3, EXOC1, DDHD2, STAT3, CTSV, UBAP1, PHF11, GPATCH2, PPP4R1, KDSR, LAMTOR3, TGFBR2, PTPN13, CAPZB, SKP1, REXO2, ALG6, EIF3I, GPR87, ATP6V1G1, PSMD5, LAMC2, FGD6,
EIF4EBP3, PYGL, TOR1AIP2, DHX29, MAP1LC3B, RPS6KC1, TSPAN1, UPF2, CAB39, HERC6, KCTD3, S100A14, ADIPOR1, TNFSF10, BTN3A2, UROS, BIRC2, ARL6IP5, CLK4, MARCHF7, PRDX1, MAPK9, GNA11, IL36G, PALLD,
FRS2, SPRR2B, RAI1, EMC6, TM9SF2, PMF1-BGLAP, MICU2, HSPA4L, IRX4, KRT10, ETNK1, STK25, SPTLC1, CLTC, GOLGA8A, MTPAP, MPHOSPH8, DNAJC1, UTP3, LGALSL, SLC30A1, JPT1, CMPK1, NNT, ANKFY1,
WDR11, IVL, POLA1, CMC2, HACD2, SMAD2, DDX5, TMOD3, YTHDF2, HNRNPDL, MYCBP, TLE5, MPPE1, CRTC3, ACBD3, VANGL1, CHMP1B, DNM1L, TARS1, ZNF185, BLVRA, NHP2, PINK1, SUCLG2, AKAP11,
USO1, KIF14, CAPNS1, RNF220, RABAC1, ACOT9, SMPDL3A, MID1IP1, SNX24, ATMIN, REPS1, LRBA, RETREG3, SEC16A, GAPVD1, ITGA6, RRAGC, PPCS, PRKAG1, CLIC4, SLC6A15, CD24, CTSC, NDUFS5, VPS28,
WDR37, OXSR1, PPP6C, BBS1, CAV2, CARMIL1, RCOR3, APPL2, PTGDS, CLPX, EIF4B, CHPT1, ITPRID2, TRAM1, TMEM184C, UQCR11, LYPLA1, LIMA1, G3BP1, PARP4, PLEKHA1, TPD52L1, LARS1, KIAA0232, SIGMAR1,
ZMYND11, LARP1, NAA35, MAPKAPK2, ZDHHC24, STX17, SPG11, UBA3, CLIP1, MTMR6, NMRK1, GRAMD2B, TOMM6, TJP1, MUL1, AFG3L2, OSBPL1A, ZNF24, FNBP4, GNG12, DMXL1, APEH, IGF2R, NCSTN, UQCRQ,
REEP5, RANBP9, CCDC6, LAMTOR2, TIGAR, RPS6KA1, AKIRIN1, CD81, SACM1L, TCERG1, SLC31A2, TECR, G3BP2, NDUFAF1, GALNT15, ANKRD17, TMEM14B, RSRP1, LDLRAP1, RAPGEF6, NRBF2, BST2, LOC124907782, SNX2, SLC41A3,
WDR1, CD55, RBBP7, SREBF1, ARPC5L, ATP6AP2, SETX, SEC24B, BAG1, MRPS16, RPS26, COQ2, ADRB2, YTHDC1, S100A9, PRPF18, CD46, ZNF106, POP5, DDX10, ALG8, NOL8, EAPP, ASDURF, TM2D1,
OXCT1, FAM53C, ARGLU1, YIF1A, SLTM, F2RL1, CLN5, YIPF3, RPP38, NCK1, ABCB7, TRIM38, TFF1, HNRNPAB, TSPO, RPS4Y1, FRYL, CCND3, BCAR3, KIF2C, DPY19L4, CAP1, BZW1, LOC102724428, ITGB6,
MRS2, PLEKHA5, DYNLT3, PFKP, SUB1, COX6C, KIFBP, SUSD6, SFT2D2, LSM1, AKAP10, CD151, SEMA4D, EIF1AY, PIGF, CDIPT, ITGAE, ABCE1, MST1R, SRSF2, MAP7D1, TPM4, FCMR, APOO, PIGB,
SERPINB1, HLA-E, UIMC1, OSBPL8, SKIC8, STX7, SAMD9, NUP54, CCNI, JMJD1C, ANO10, FDFT1, TFB2M, CTSL, PITX1, FASTKD3, TIMM13, PPP1R12A, TAF1D, UBP1, EPPK1, PRKAR1A, ATOX1, DGAT1, CSNK1A1,
RAB38, CCS, NDUFB1, GUK1, SRP72, LTN1, UGCG, HECTD3, RPS27L, SH3BP4, PPP2CA, ATP6V0C, WASF2, RPRD1A, SLC25A44, CLINT1, DCAF10, NELFB, RHCG, USP14, GOLGA7, PPP2R2A, TMEM165, CCT3, ENDOD1,
GOLGA4, SEC24A, MOAP1, KIF23, LUC7L3, IER2, NCBP3, USP8, FAM20B, ZDHHC3, ATP5F1D, EFCAB14, IARS1, BHLHE40, NFIL3, PPP1R11, NDUFB3, INPP4B, GIN1, LOC128031832, DAZAP2, DAAM1, GJB5, DHCR7, SSR1,
CRTAP, RALB, ACSL1, PIK3R4, CDKN1C, ODR4, CSK, NHERF1, LOC107986346, GPBP1L1, SERPINE2, C1GALT1, ABRAXAS2, SGPL1, RIOK2, KDM5D, PEX13, ISCU, TRIOBP, MAP2K4, ATP5PD, PPP1R8, SECISBP2L, MAP7, VAMP8,
MRPL24, SDHC, DDX46, MICAL1, HOPX, WDR44, RETSAT, GCNT1, TMEM134, GJB3, CHD1, SLPI, MKNK1, TMEM9B, WDR82, EFNB2, SOX15, FIS1, LAPTM4B, CHIC2, AP1AR, COMMD3-BMI1, ISG20L2, ACTR6, PEBP1,
TMEM87A, MAT2B, LDHD, LOC128125822, TMEM59, ELL2, PAQR6, TMEM168, SRSF3, MEX3C, BAZ1A, SLK, RDH11, GYS1, PM20D1, MRPL39, MSN, LANCL1, PDHA1, SMTN, S100A11, NDUFA1, TLE1, NSA2, CEBPA,
LRRC8E, UAP1, RNMT, CITED2, FXYD5, TXLNA, RUSC1, COX7C, MTDH, VPS26A, GALE, DCLRE1C, HLA-G, GDE1, HIGD1A, ASAP1, XPO1, RAB25, KPNA4, STAT6, TMEM14A, RAB23, PPA2, CDC73, UBE3C,
SLC52A2, NDFIP1, COMMD3, SLC25A3, CCT6A, TBC1D3G, MAEA, OGFOD1, BLMH, NSMF, ALG5, DDX3Y, AFTPH, RBBP6, B2M, GSTP1, ACTR10, EDF1, KIF5B, JARID2, MED13, UBE2D3, PALS1, PTS, DNTTIP2,
INTS12, MARF1, ATG4A, CLCN3, URM1, PIK3C2A, TDG, HSPB8, COQ10B, PRG2, PAFAH1B3, RNF4, ZNF587, COX7B, TMEM147, SDAD1, TMEM135, RAB4A, GOLPH3, RHOB, ATP5PF, NDEL1, LAMP2, CDKN2AIP, MYH9,
RAB5B, ELAC2, WDFY3, STK26, PRRG4, NPDC1, SCYL3, DERL2, PARN, EGFR, MAPK1IP1L, TMEM43, IFRD2, BCLAF1, GPRC5A, SOWAHC, RMDN1, DHX15, PSPC1, PANK3, PCNT, FAF2, BCAP29, NPR2, LGALS7B,
SMYD2, CDYL, LIN7C, APOOL, HLA-F, MAPK6, S100P, ACO2, ENDOG, NDUFS7, UQCR10, SETBP1, LYPD3, GTPBP6, LPP, POLR2B, TOR1B, NPC1, TDRD7, CCNA2, ERLIN2, CSNK1G3, TMEM109, SKAP2, ASH2L,
NPIPB5, NT5C2, LYSET, FKBP3, PNPLA3, GRSF1, IDE, LCMT2, AHCTF1, NDUFS4, DSG1, HDDC2, RTRAF, EVL, SSNA1, USP15, PRKAA1, CTPS1, DDTL, NUP58, SERPINB3, TMEM185B, TRIM32, YTHDF3, PUM1,
YRDC, RNF11, CAPN7, SREK1, ATP13A1, CDA, MAPKAP1, IRF2, TACSTD2, RAB9A, CNPY2, SNX19, LRRFIP1, TMEM106B, BCL10, RPL36AL, SLC3A2, RPL17-C18orf32, MED17, SERPINB7, KPNA6, ISCA1, HNRNPK, LGALS8, TM9SF3,
HNRNPH2, VCPKMT, PRP4K, TASOR2, ARAP2, ELOVL1, ZNF302, LDLR, ATP5F1A, RABGGTB, INTS6, STAP2, VAPA, S100A8, RPL36, TMPRSS11D, SLC35A5, ZFYVE16, RNF103-CHMP3, AIMP1, PRRC1, ATF6, SELENOT, ALG9, TTC3,
DYNC1I2, TIA1, TAX1BP3, COX6B1, PLP2, ACY1, RBM25, RBL2, KRT5, ELOF1, TMBIM6, ANXA8L1, ETHE1, KBTBD11, GTF2H5, RPS27A, CTBP2, SLC30A9, DNAJB1, CEBPZ, LOC127933115, FOXC1, ARL5A, SLC6A14, DECR1,
RHOA, FAM193A, ALG3, XPOT, TBC1D9, ANKLE2, CXCL1, SERPINB6, COXFA4, ERP29, SFRP1, IL2RG, DHRS11, ZNF7, CNOT2, PHACTR2, USP33, USP6, TGM1, MYDGF, CHMP4B, IPPK, SFPQ, ABHD3, DAZAP1,
ZC3H11B, MTMR12, NQO2, VCP, TMEM115, NFATC2IP, PHF2, TXNDC15, RPS15A, AKTIP, CYB561D2, NCK2, TMEM258, ZNF207, MCL1, UBA1, PLAGL1, GMDS, SLC9A1, CCNG1, FTSJ1, SERBP1, HDAC1, UBXN8, GALNT1,
CEP350, OSMR, RPS27, ALG11, PPP1CA, RNF14, FLRT2, SPCS1, ERBIN, UBR2, HMGCR, RALGDS, ZNF761, TAF9, FBXW4, PERP, CD82, NPC2, MFAP3, DDIT4, CNDP2, ACSL3, SOAT1, MAN2B2, TMEM222,
TEFM, STXBP1, IP6K2, PYGB, TNFAIP8, PHLDA2, CAMLG, SCRIB, TMEM126B, PHC2, HEBP2, PIP4K2A, LARP4, AUH, DNAJB2, METTL13, SIAH2, PSMD8, RFK, DENND10, BNIP2, ABCF3, TMX2, TIMM9, PITPNM1,
UQCRFS1, BPNT2, SLC16A6, PRPS2, FLNA, CASZ1, DPP3, BFAR, TMEM50B, PEF1, C1GALT1C1, MRPS27, SMCHD1, FASTK, ZNF750, POU2AF1, POGK, FERMT1, SKIC3, PFDN1, PHB2, RASSF1, PTGES3, RBM39, BUB3,
ECHS1, BCR, DAG1, KLK11, EIF4G1, SPINK2, SLC44A4, SON, TSPAN14, METTL8, VAMP3, ARMC1, TSNAX, SET, DCTN4, CXCL14, CYP51A1, TM9SF1, PSMD12, IBTK, ADGRA3, ATP5PO, PDZD8, CTSB, MYO1E,
SEH1L, CHRNB1, EZR, CEP63, GCNT3, EFNA1, SULT2B1, CLDN1, ENOPH1, RIPK1, H3-3A, PSMG1, ARID4B, GRINA, SEPTIN10, PPP1R13L, AIDA, LOC128966597, ZBED1, TRIM16, RAB7A, GSTK1, SLC38A10, MGST2, MRFAP1L1,
ENTR1, PIAS3, CD164, MFSD1, LAD1, GET1, SEC31A, TWF1, TNFRSF14, GZMA, F3, HP1BP3, KRT15, RAB22A, PHKB, COG2, TRIM22, BCAP31, ADGRE5, KIAA0040, CH25H, PUF60, SLC27A2, REST, MSRB2,
FAM13B, LAS1L, RAP2C, KMT5B, KIN, PABPC1, COBL, CLDND1, MED23, GCSH, EXOC5, GPHRA, NR2F2, MED15, KIF20A, WAPL, LRPAP1, FBXO7, SLC25A6, ZFYVE21, PPID, ITGB4, DCTD, EMC7, PRPF38B
